CRCGN016_MCF10A.TP53.M_24H:F19
Homo sapiens, Harmonizome dataset Carcinogenome Chemical Perturbation Carcinogenicity Signatures

benzo(a)pyrene 96.93 um perturbation at 24 h in MCF10A.TP53.M (Carcinogenome)

Set type: small molecule perturbation
Association: gene-small molecule perturbation associations by differential expression of gene following small molecule perturbation
Measurement: gene expression by L1000 assay

Increased expression (11):
VAV3, RPL39L, TLR4, TCFL5, PFKL, WIF1, E2F2, DDX10, GATD3, CENPB, CDC25B

Decreased expression (15):
ANKRD10, STUB1, NPDC1, CHMP4B, MRPS2, CCDC86, TEX10, TIMP1, SLC7A5, CIAPIN1, PAEP, SGK1, NLRP4, REEP5, TUBA4A
